Organism: Homo sapiens
Source: Harmonizome dataset LINCS L1000 CMAP Chemical Perturbation Consensus Signatures
Set type: small molecule perturbation
Association: gene-small molecule associations by differential expression of gene following small molecule perturbation
Measurement: gene expression by L1000 assay

Increased expression (266):
RPL37A DNASE1L3 HCP5 ASAP2 RPL23A EEF1A1 BPHL FN3KRP TRIM44 BTN3A1 EPHX1 TAPBPL PPIA ICAM3 RPS23 TTC13 SCARB1 PSEN2 MDC1 ACSM3 AGO1 SELENBP1 FCGRT CYP2F1 IL18R1
FANCG CD19 AQP6 ARHGAP22 BTN3A3 GABRP CHST2 PTDSS1 ZBTB16 PTP4A2 NEO1 CPQ ADRB2 GFOD3P GATA1 FLOT1 FBXL4 RPL41 ZNF358 DNALI1 RNF8 SUN2 PRKACA PRRG4 ARL2
GPR161 SOX5 SMPDL3B DCBLD2 EXT2 GIMAP5 NPRL3 SERPINB6 ATP11B KRT5 RNASET2 PPP1R26 PAAF1 ECHDC3 C6orf47 CACFD1 SLC48A1 PPIEL SDC4 THADA GAS6 ZER1 RRP8 YES1 NCBP3
IGF2R BMP8B MCCC1 TEX261 EPN3 POGLUT1 RPS18 S100A6 USP14 RNF208 PCCA CXCR3 BTD MECR AGK OPA1 GFOD1 SCGB1A1 MTERF3 ADD1 P3H2 THAP12 P2RY13 CNTN2 BAG5
TBP BCL2 CRYBB3 NTS OGFRL1 THNSL2 NELFE OAZ2 SIRT5 HLA-DOB STYXL1 VPS52 SV2C COX15 KLK11 STK38 CYFIP1 HBZ IL7R SRPRA ADAMTSL2 DUOX1 AVP ZNHIT2 MLPH
ZSCAN9 TBC1D5 TNFRSF13B STEAP1B TBC1D9 JHY HLA-E PLD1 XRCC1 SKIC2 ECI2 ITGB7 TMEM8B NR1H2 CD63 AUTS2 ARAF SLAMF7 EPB41L4A IDO1 ADGRA3 BTN3A2 KRT15 TBC1D13 DHRS1
SMARCD1 MUC1 SMUG1 RNF144A ALPL GFRA3 ALDH3A1 PRKX BTN2A2 HMCES CHN1 MRAP MCTP1 NOX5 RFNG PIP4K2A HOXA5 CLEC4M USP39 ENAH DHPS ZNF264 TAF6L KCNQ4 LAPTM4B
DPM3 RTL8A KPNA6 KRT13 CISD1 FOXO3 UBE2L6 DDAH2 DPF2 ADH1C PTGDR TMT1A FHIT FBXW4 TRAPPC9 HSD17B8 KLF3 PAPOLG KCNC2 RCC1L PSMB9 OGFOD3 TRIT1 DSTYK FOXO1
SCAMP2 FMO3 TTC19 LALBA DCAF10 MPPE1 TACC1 ALX3 DLG5 GPRC5D TTLL1 HLA-DQB2 TMEM222 B3GALT4 TRIM13 PHLDB1 PHF10 BSCL2 KAT5 PIGO ZNF271P BDKRB1 ENOSF1 CTBP2 BARX1
RAP1GDS1 HDDC2 ERMAP RAP1B RDH16 TAL1 USP24 CUL7 HCN2 RPL30 ARIH1 SLC16A5 ALDH3A2 RIPK4 P2RX4 MSRA SHTN1 EML3 VPS41 NFX1 DOP1A FGF3 SRPK1 ECHDC2 POU2AF1
GNAT3 CD302 VPS35L KLK10 MMUT MTMR3 TBC1D17 MAST4 PEX19 FZD8 NDUFV1 GIMAP6 CSDE1 NCSTN KLRF1 CYB5R1

Decreased expression (263):
SERTAD3, TXNL4B, STARD13, EPHB4, PCDHA2, TRIB3, BICDL1, TIGAR, NDUFAF5, MN1, CBX4, GRM6, FHL1, NME1, HTR1E, SH2D1A, TNFSF9, SYCP1, PDZK1, HAND1, CLEC2D, IFNA21, PDS5B, SERHL2, MYT1L,
APAF1, INPP5A, CRB1, POLG2, VIP, GREM1, OAS1, BAHCC1, SCCPDH, PIK3R1, CHGB, ZFP37, CACNB4, NDUFB3, TTC33, MAS1, LRIF1, HSPE1, STK10, DHRS2, TRAF4, CD99, FBLN2, NPPB, CDKL3,
LY6H, RPH3A, SSUH2, NXT2, MSTN, SLIRP, SEC23IP, DEPDC1B, NBEAL2, VIPR2, OR2B2, TESC, TEX14, HSPA9, SEC61G, NAP1L3, ETFA, PMFBP1, DUSP2, TMEM267, TPI1, MUC13, NPY2R, DNMT3B, S100A4,
MAML3, EBNA1BP2, SLC66A3, ZC4H2, PNMA2, MAGEA4, DNAAF11, ATP5PO, ARHGEF38, DLX2, PEX12, LRCH1, PMCHL1, GPATCH4, TRIM9, H2BC17, HIGD2A, MYOZ2, CEP72, LRRC37A4P, LGALS4, ODAM, HMMR, MAB21L2, CD5,
GDF9, SLITRK2, H2BC3, OLR1, CDK7, GABRD, PHF7, LGI1, EIF2S2, GPR19, CSNK1A1, LSM8, NKRF, TRIM5, PRDM12, ARID3A, PAIP1, STMN2, DPY19L2P2, TCP10L, KRT34, CAMK4, WDR55, SAMD4A, SLC38A1,
SULF1, PCDH8, IFNA4, CHRNA6, NR1I2, SC5D, SMIM2, EPCIP, MKRN3, H1-0, UBE2B, MYD88, PILRB, ITGAV, MKI67, HOXC11, CNNM1, PLK3, MAGEA10, TRIM31, ADAM2, PDCD6, H4C1, BRCA2, LIPG,
LIMD1, IFT22, ZNF195, TIMM23, ARL14, GABRA5, CA3, TAF9, KCNIP1, H2AZ1, DCAF6, FKBP15, RAB5C, SPHK1, DNAJC15, IFNA14, SGCG, IL32, DNTT, NT5C3A, PKD1, MRPS28, SCN3B, PRDX1, ATXN1,
ZNF675, H3C1, MRPL33, ZNF335, MSR1, IL12A, KCNJ8, APOBEC1, PGF, FGF12, ASPN, CEP55, DDX25, NUMB, C1orf105, UBE2K, CDKN3, MPC2, LYPLA1, CNTN6, GPR85, NXPH4, CT55, JAM2, CAMK2A,
PPP1R3A, CCR4, MAGEA8, NPM1, HAUS7, SP100, KRTAP4-7, IFNA16, CALML4, OR6A2, SLC17A9, ACSL6, SPP1, FAM76A, EIF2B2, GARNL3, SCGN, RAN, TOB1, PGK1, NDST3, PRDM9, HAPLN1, CALU, CETN3,
MYO15A, LATS1, ABCD2, MACROH2A1, GPR75, KPNA2, RGS16, LRTM1, ITPR1, COL1A1, IL22RA1, PIWIL1, OSER1, GCM1, ETHE1, DCUN1D2, AHCY, RBBP6, H1-3, POLR2J, NDUFA5, EIF3M, DAD1, S100A14, TTN,
DUSP10, JPT1, BBIP1, TAF7L, DIO2, CALD1, MARCHF3, LAMB1, ATG16L1, ADAMTS12, MYCNOS, VAV2, SLC30A3

Gene set: BRD-K10089296
